Set: CCDC142
Organism: Homo sapiens
Source: Harmonizome dataset CM4AI KOLF21J CRISPRi Gene Perturbation Atlas
Set type: gene perturbation
Association: gene-gene perturbation associations by differential expression of gene A following perturbation of gene B
Measurement: gene expression by RNA-seq
coiled-coil domain containing 142 (NCBI Entrez Gene Database, 84865)

Increased expression (258):
NDRG1, PAX3, NPSR1, DMRTC1B, GFAP, LBP, GPR21, ANKRD34A, OTUD6A, PRLR, CHL1, SKOR1, SLC25A41, SIX2, TP73, GPR52, ALOX15, NANOS2, CX3CL1, WNT3A, PGBDF, PCDHGB3, ADTRP, DPPA3, C8orf74,
TWIST1, OR5A1, CD36, PITX3, PASD1, NEUROD2, ASCL1, PGM5, SSX5, POU5F2, BTBD16, FGF6, TMEM89, CRYGA, TAS2R10, GALR3, ASGR2, GSTT2, TPPP, EVPL, WHAMM, SLC10A6, ADAM29, SRL, SPMIP10,
OR10H1, AANAT, PNLIPRP1, SRGN, FMO2, SLC2A5, LMNTD1, ADRB1, WDR64, PROC, GBP3, GBP4, EPCIP, ADAMTSL4-AS2, NOTCH2NLB, DEFB131A, DEFB131B, DIPK1C, GGTA1, CCDC9B, GNGT2, SPATS1, SPATA25, KCND3, HPR,
ERI3, WNT11, NXPE1, CCDC17, PCDHB12, DMP1, ELAVL4, PVRIG, HBA2, CLIP4, AXDND1, POU2F3, TSPO2, MS4A13, SPDYC, C1QTNF1, C1QL2, ADGRG1, NHLRC4, TMEM235, ANXA10, LOX, CCNO, DRD4, CYP1A1,
CYP2A6, GET4, CRYBA4, GLOD5, APOC4, HSPA1L, LAMB3, COMP, EFCAB3, RASL11A, LY6G6C, LRTM2, DYDC1, CXorf58, COL6A5, KLHL1, IGIP, PCDHGA4, TBXA2R, FOXE3, TMEM139, ISL2, DEFB136, C16orf78, HKDC1,
AKNAD1, TEKT2, GPR146, OLFML1, UGT2B17, KLHL41, CHIT1, LRRC38, PSORS1C2, FADS6, CMPK2, AKR7A3, CHRM1, EEF1A2, ELANE, MLC1, NAT16, ASAH2, PPY, BTG4, CTSW, B4GALNT2, FCN3, BHLHA15, GDPD4,
LRRC46, CCDC152, A3GALT2, LRRC43, KCNK9, DES, CPO, PCDHGA8, OR1F1, C7orf25, SNX31, VAMP4, EIF4A1, NSUN2, UQCC3, FAM3B, ZNF486, INTS8, FBXW10B, PYGO1, YWHAH, STXBP2, REEP5, STAM2, SERF2,
UBP1, ZNF490, TVP23B, ZFYVE21, LGALS14, LRRTM1, PSD2, SUMO4, UBE3D, ZIC1, CRIP2, KCNAB3, SLC22A1, POU2AF3, SLC27A4, SYNE2, ILRUN, UFD1, VIRMA, CACNA1I, IFIT5, GSTZ1, PLEKHH2, RPS16, GMPS,
SUB1, PNMA3, TMED9, ARHGAP35, EIF3CL, SCHIP1, CSTF2T, DIS3, ZNF740, PWWP3A, SWSAP1, RTEL1, CERT1, REPS1, GNPNAT1, YY1AP1, CDR2L, GLRX, TFB2M, SERPINI1, EYA4, GAPDH, TOB1, HMGCL, ARMH4,
CNIH1, TRHDE, PEX6, SLC24A1, FASTK, ELOA, COX6B1, LHX4, USP14, NUDT1, TPT1, SLC47A1, TLL2, TRMT10C, MEGF9, TOR1AIP1, TMEM151B, BZW1, TRNP1, NUTF2, MSH6, ENTPD7, RGS7, PANX1, GEMIN4,
DNAJC11, ELP4, NHEJ1, CHTF8, IGFBP2, ZNF236, BRME1, SALL1

Decreased expression (130):
TMEM154 ASPG RAB40A MDM4 ARL11 STK17A LCP2 ABCA12 AZIN2 DEGS2 LRRC32 OR56A1 SMTNL1 LPO UPK3A CA9 GNAT2 PON1 HEATR9 TTLL2 SLC46A1 SLC6A3 TMC3 NWD2 BNC1
CCER2 MRPL53 IRGM ANKRD53 MLIP SLA ESS2 GABBR1 DGKG MROH8 BOC RUSC1 CHST1 CBY3 MAFK TRIM62 ECM2 COPG1 LYSMD2 AKT2 H2BC14 ASIC1 PGAP6 CKS2 PHYHD1
HNMT SLC8A2 CRIP3 NCMAP CSRNP2 PNRC2 OXSR1 SBK1 ZNF333 BRINP1 SCPEP1 BCAR1 NGF HCK RHBG BTN3A1 HMMR USP16 RRP9 PRELID2 RBMS3 EPSTI1 APP-DT XRCC5 ZBTB25
RHOB CCDC142 THSD7B HNRNPA1L2 SMIM36 GOLGA6L10 VEPH1 TOM1L1 CACNG8 DDR2 CD7 SACK1D MYO1H SLC4A3 SLC26A7 AMIGO1 EPOR RBFOX1 FAM151A CDNF TMEM278 SOX8 KIF20B GPR107 KPNA1
CRHR2 SGCG DNAAF3 ZSWIM4 PET117 FZR1 PJVK FYN TZMP1 CLPTM1 NLGN1 LCTL PNRC1 UBA1 ZFYVE1 JAK2 NUDC FBRS CAMTA2 DDX42 UBN1 TMED5 ZNF451 FHIP2A ZNF439
BCAR3 ADAMTS17 UNC119B DLGAP2 NXPE3
